# CPC017 MCF7 24H-jak3 inhibitor vi-10.0

Organism: Homo sapiens
Source: Enrichr library LINCS L1000 Chem Pert
Set type: genes differentially expressed after treatment with a drug or compound
Resource: https://clue.io/

Up-regulated or higher (153):
AASS, ACAA2, ADAMTS8, ADAR, ADCYAP1, ADH5, AKR7A2, ALAD, ALG13, ALOX5AP, AMIGO2, ANKRA2, AOX1, APOE, ASB4, ATP2B1, ATXN10, BAHCC1, BBIP1, BBS4, BHLHE40, BNIP1, CACNG4, CACNG5, CAP1,
CAPG, CAPRIN1, CASP1, CBX8, CCKAR, CCL4, CDK16, CDKN2D, CDKN3, CEP68, CERS4, CFH, CHRNG, CLEC11A, CLOCK, CLU, COL6A3, COLGALT2, CRBN, CREB1, CRISP1, CRKL, CRX, CTAGE11P, CUL9,
CXCR5, CYLD, CYP2A7, DAP, DCAF11, DCN, DCTD, DDX28, DKK3, DOC2B, DPM2, DYRK1B, EI24, ELAVL1, ENDOU, ENSA, EPHA3, EPS8, FAM234B, FDFT1, FMO5, FOSL2, FOXC2, FRZB, GAPDH,
GATM, GFAP, GNAT1, GPR65, GULP1, HDC, HOXD11, HTR5A, IDH3A, IDUA, IFT122, IGHM, IL16, IL21R, IL22RA1, IMPG1, INO80B, IQGAP1, ITCH, JAKMIP2, KAT7, KHDRBS3, LDB3, LIG3, LILRA2,
LRRC14, LTBP4, MAT2A, MIA2, NEU2, NR2F6, NUP85, OSBPL7, P2RY14, PGRMC1, PIGF, PKP3, PLEKHH3, PLPP1, PLSCR3, PMP22, PNLIPRP2, PNMA2, PNP, PREPL, PRY, PTGES, PTPRJ, RAB21, RAC2,
RAD50, RASGRP2, RBCK1, RFC5, RFNG, RNF34, SNHG32, SYNRG, TAF1A, TATDN2, TBC1D1, TCF12, TGM1, TM4SF1, TRIM13, UBQLN2, UBR7, WASHC3, WDTC1, XPNPEP2, YME1L1, ZNF93, ZRSR2, ZSCAN32, ZWILCH,
ZWINT, ZXDB, ZXDC

Down-regulated or lower (183):
PRKACB GPATCH3 ERVMER34-1 GNPTAB FCGR1A HACD3 WIPI1 FGF18 FCMR GH1 ADAM18 HDAC3 SPINK2 ALG8 ABHD2 PAICS QTMAN GPR161 CAPN2 ANKRD27 HAO2 CERS2 BTN3A1 COMMD4 UFM1
FGFR2 KIAA0753 DEGS1 EIF1AX KIFBP IHH ATM C2CD2 CBS ZC2HC1C CD7 FN1 GALR3 ANKRD13C-DT DTX3 TBC1D31 GPR25 DOK1 CCT5 FLT1 DIABLO FRAT2 CELA2B CALM3 CDC14A
FPR1 COCH MROH9 SOD2 GRSF1 ADCY1 HMBS ARHGEF40 ZMYM2 CDK17 CARD10 CD58 ARNT2 CALCRL GUCY1A2 GUK1 CASP10 RPS6KA1 HAO1 OXCT1 FERMT2 CNOT4 CBLL1 TPD52L2 CLSTN1
DLK1 CLCA1 KRT31 EGFR CD47 COA1 ESPL1 FGFR1 PUM2 HNRNPL CASP2 DAXX MYDGF CCNF HAMP ERC2-IT1 ARMC8 MBNL2 GRK3 ANXA2P3 TIMM17B EIF3M LSR DEDD RUNX1-IT1
NIBAN1 CDH18 ELP1 TFDP1 ASTN1 ARF1 CDC34 PAFAH1B3 ACOX1 ATP6V1D HGF ACTR5 GLP1R DDX54 ASAH1 CD84 GRB14 DIO2 ADIPOQ EFCAB11 CD86 MGRN1 TP53 AKAP9 GNG11
CDKAL1 BIN1 TMEM242 PCK2 FUT2 CLIC4 HPN AMH ERBB2 NT5DC2 GPRC5B CCDC85B ADRB1 BTG2 ARNT BID AMD1 GP1BA CDADC1 SKP1 TARBP1 CHIC2 DOK2 ACTB WIPF2
HDDC2 CDK9 DLG1 BOP1 DPM3 LRRC15 TAC1 EPAS1 TAF1 BAD LAMP1 DNPH1 ASB1 GRM8 MYL9 ETV4 TOR1A CDC25A WNT6 NRIP1 SHB ADAM5 REX1BD STAT5B DNAJC4
DSCC1 ANKRD2 CHCHD7 GFI1B HROB HADHA C22orf31 CYRIB
